Organism: Mus musculus (genes given as human orthologs)
Source: ChEA3 benchmark signatures
Content: genes that go down after a single transcription factor is knocked out, knocked down or overexpressed (GEO study)

Genes (279):
ABCA4 ABCC5 ACBD5 ACOT6 ACSL1 ACSS2 ADGRG6 AGER AGMO AHNAK2 AIRN ALDOC ANK1 ANKRD22 ANKRD37 ANKRD42 AP1S3 AQP11 ARHGAP32 ARHGDIB ARHGEF17 ARMC3 ATG7 ATP10B ATP8B1
ATXN1 B3GNT5 BEX4 BNIP3 BPIFA3 BTG2 CACHD1 CALD1 CAVIN4 CCKAR CCN1 CCN2 CCNE1 CD55 CD79A CDA CDH2 CDKN1A CIDEB CLDN4 CLDN8 CLIC5 CLN6 CLTB CORO6
CPE CPM CSRP2 CTXN1 CYP2S1 CYP4B1 CYTIP CYYR1 DAPK2 DAPL1 DOCK11 DPYSL2 DUSP1 DYRK1B EFNA5 EGFL6 EGLN3 EHD2 EHF EIF4G3 ELFN1 ELOVL6 ENC1 ENPEP EPHA4
EPHX1 EXPH5 F2R FABP5 FAM53B FAT4 FGB FGF18 FGFBP1 FHIT FLNA FLNB FLRT2 FRK GBE1 GFRA1 GGACT GHRL GMCL2 GPX8 GRAMD2A GRB14 GSTM2 GUCA2A H1-2
H19 H2BC4 HAPLN1 HECW1 HES6 HIPK2 HMGCS1 HSPB2 IDS IGSF9 IL18R1 IL1R1 INKA2 ITGB6 KALRN KCNK2 KCNS1 KCNU1 KCTD10 KCTD14 KIRREL3 KLF12 KLHDC8A KLHL38 KRT80
KRTAP10-4 LARGE1 LCE6A LDLR LPAR1 LRP1 LRP2BP LRRC26 LRRC52 LRRCC1 LRRK1 LY6G6C MACC1 MAGI3 MAMDC2 MAOA MAOB MARCKS MASP1 MCAM MERTK MID2 MIR568 MIR7-1 MME
MORC1 MPEG1 MPP2 MTFR1L MYH6 MYH7 MYLK NAGPA NAV2 NCKAP5 NDNF NEXN NIPAL2 NOTCH1 NPNT NRBP2 NREP NSDHL NT5E NTN5 OLFML2B OSBPL5 P4HA3 PALLD PAQR7
PCYT1A PDE4D PDGFC PDK1 PFKL PIK3R1 PIK3R3 PINLYP PIR PLCE1 POF1B PORCN PPIH PPP2R2B PPY PRKAR2B PSCA PTGS2 PXDC1 PXDN R3HDML RARB RASGEF1A RASL11B RASSF2
RASSF9 RNF150 RNF157 RNF39 RTL3 RTN4RL1 S100A1 SAMD9L SCEL SCGB1A1 SCNN1A SCNN1G SDF2L1 SDR42E1 SEC14L3 SEMA3A SEMA3C SEMA6D SERPINB11 SERPINB8 SERPINB9 SFTPD SGPP2 SH3KBP1 SH3RF2
SH3TC1 SLC12A7 SLC15A2 SLC17A6 SLC2A1 SLC2A10 SLC38A6 SLC39A10 SLC39A4 SLC40A1 SLC44A2 SLC44A4 SLC46A3 SLC6A14 SLC8A1 SLC8A2 SLCO4C1 SMAD9 SORT1 SPRR1A SPRR1B SPRR2B SQOR SSBP2 STARD4
STPG1 STRA6 SYNM SYT8 TCEAL8 TEX26 TGFB2 THBS1 THRB TLR3 TM4SF1 TMLHE TNFAIP3 TNIP3 TNS2 TNS3 TOX3 TRAPPC2 TREX2 TRPM6 TSPAN2 TTC12 UPK1B VCAM1 VCL
XIST YPEL2 ZBTB20 ZC4H2

Experiment: GRHL2 KD MOUSE GSE40729 CREEDSID GENE 2534 DOWN
